Gene set: Down-regulated Genes In The Heart Of Dox Treated FRDAkd Vs WT Mice At 20 Wk GSE98790
Species: Homo sapiens
Database: Enrichr library HDSigDB Human 2021
Study: GSE98790
Set type: gene signatures collected for Huntington's disease research
Resource: https://www.hdinhd.org/

Genes (240):
ABCB8, ABCC9, ABCF2, ABCF2-H2BK1, ABHD5, ACADS, ACVR2B, ACY3, ADI1, ADK, ADSS1, AK4, AK4P3, AKAP7, AKR7A2, AKR7A3, AKR7L, ALDH4A1, ANAPC16, ANO10, APIP, AQP1, ARHGAP20, ART5, ASPH,
ATPAF2, BBLN, BCKDK, BDNF, C1QTNF4, CALCOCO1, CAMK2B, CCSER2, CD300LG, CDC14B, CDC14C, CENPA, CEP112, CHPT1, CMSS1, COA5, COG6, CORO6, CRYAB, CRYBA4, CTF1, CYCS, DBT, DCAKD, DCUN1D2,
DDO, DELE1, DPP3, DPP8, DPY30, DPYSL4, DRC8, DTNA, DUSP28, EGLN1, EGLN3, EIF4A2, ENTPD5, EPAS1, FAHD2A, FAHD2B, FAM131A, FAM234A, FAM76A, FBXL22, FGF1, FKBP4, FLT1, FLVCR2, FPGT-TNNI3K,
FXN, GCHFR, GCOM1, GHR, GMPR, GNB3, GORASP1, GPT, GRB14, GRSF1, GSTK1, GSTO1, GUCD1, GUK1, GYG1, GZMM, H2BC10, H2BC11, H2BC13, H2BC21, H2BC4, H2BC5, H2BC6, H2BC7, H2BC8,
HCN2, HSPD1, IDH3A, IFT81, IGSF1, IL15, IRX5, IVD, JKAMP, KANK3, KCNB1, KCNIP2, KCNV2, KLHDC1, KLHL24, KLHL31, KMT5A, L2HGDH, LAGE3, LDHD, LMCD1, LRP11, LRRC10, LSMEM1, LTO1,
LYNX1, LYNX1-SLURP2, MAPK14, MARCHF6, MIF4GD, MLXIPL, MMAB, MOV10L1, MREG, MRPL9, MRPS25, MSRB2, MYBPC2, MYH7, MYOT, MYZAP, NAA35, NAPRT, NDUFS2, NUDT8, NUTF2, OPLAH, OXLD1, PABPC4, PACSIN3,
PCCA, PDK2, PEX6, PFKL, PGAP2, PGM5, PIK3IP1, PINK1, PITHD1, PKIG, PLAAT1, POLR2J, POLR2J2, POLR2J3, POLR2M, PRDX2, PRODH, PSMA3, PSME1, PTS, PXMP2, RAB11FIP3, RAB5A, RAN, RAPGEF4,
RCAN2, RCSD1, RDM1, RHOBTB2, RHOT2, RIC8B, RMND1, RNF5, ROM1, ROMO1, RPL30, RPUSD4, RSL24D1, RSPH3, RTN2, SARAF, SCN4B, SCN5A, SCUBE2, SELENBP1, SGCG, SH3GLB1, SH3RF2, SLC22A5, SLC25A11,
SLC25A15, SLC25A26, SLC25A38, SLC25A47, SLC46A3, SLC47A1, SLC47A2, SNAI3, SNX4, SPACDR, SPAST, SPRYD4, SPRYD7, SPTB, SRL, SRPK3, SSPN, SYBU, TARS3, TBC1D10C, TEF, THA1P, TMEM141, TMEM50B, TMOD4,
TNNI3K, TNNT1, TOLLIP, TPP2, TRPC4AP, TSNAX, TTLL1, UBAP2L, UBE3B, ULK2, UQCC1, UROS, USP22, USP39, USP46
